Organism: Homo sapiens
Source: Harmonizome dataset LINCS L1000 CMAP Chemical Perturbation Consensus Signatures
Set type: small molecule perturbation
Association: gene-small molecule associations by differential expression of gene following small molecule perturbation
Measurement: gene expression by L1000 assay

Increased expression (231):
MS4A2, CAPN6, DNAJC7, DHX35, UTP25, FAM114A1, IFNA10, NMBR, POLR1HASP, IFNA4, IFNA14, PPWD1, GS1-600G8.3, CYP2B6, ING4, TAS2R14, IFNA7, NECAP2, AQR, NFX1, NUP205, NEU3, FBXO38, IFNA16, ZNF154,
MRPS18B, ABCD2, GLYR1, XCR1, POLR2C, PGGT1B, KIR2DL4, ADAMTS6, GSTK1, FOXF1, CBLIF, KIF5B, ITPRID2, TAS2R8, GOLGA6A, CZIB, LIMCH1, JCHAIN, ICE2, CAMK1G, USP29, MYCBP, TNPO3, ZBTB33, GLIPR1,
AP3B1, PPBPP2, ACSM3, HNRNPA3P1, USH2A, CHCHD3, TCERG1, TMEM39B, ZKSCAN8, KRTAP4-7, OR5I1, UBE2I, CD63, DERA, CNPY2, UFC1, SLC20A2, GTF2A2, IFNA17, AGK, TNP2, PPEF2, HTN1, IQCH, EPN3,
MELK, MCF2L2, TEX12, EDN3, CYP7A1, GP6, MMP26, DCTD, UNC93A, IL33, RYR3, TLL1, MSH4, ABCG2, DNAI4, ARHGAP25, NCK1, FRK, CUL1, NDUFS4, NAA11, IL19, SLC35B1, SNRNP40, SPTBN5,
FKBP2, GABRR1, MTO1, INCENP, PAX4, ZNF750, NDUFB2, CHST11, TRIM48, OR2B6, KRTAP2-4, BTF3, GDF9, ATP8B4, RPL36AL, ATP4B, RPS11, COMMD10, HMGA2, LINC00115, NDUFB6, NFE2L3, ZNF814, HTN3, HOXA11,
OR1E1, CYLC1, CYTL1, MAGEC3, AGTR2, GRIK1, RAB9BP1, SENP7, GPR37, TBCA, COMT, HNRNPA1, TMEM186, MTNR1B, NEB, SCN11A, BPESC1, CHAD, PTPRC, DDX23, MED17, SMR3B, ERCC4, PSMB2, NPHP1,
TFPI2, PDE12, KLRG1, GNRHR, PDE6B, RPL5, HRH4, ABI3BP, GSTA3, CHRNB3, HAUS5, SREK1, TMCO6, SSX2IP, MYLIP, VPS50, CYP3A43, DNAJC9, LITAF, KRTAP5-8, LAX1, DCHS2, LHCGR, CHD2, AFF4,
CWF19L1, PDHB, HHEX, ABT1, MRPL16, GTPBP10, LIPF, CNTN5, TMPO, OR2C1, P2RX7, BCL2L10, TEX15, MTMR11, OR2W1, GNAT3, FN3KRP, LGR5, TMEM144, MCRS1, HFE, BRD2, TRPC5, EOLA2-DT, KRT37,
SECTM1, CFAP68, MECOM, LMO2, TCTN3, ANGPTL7, VENTXP1, CHRNA1, PAXIP1, PDAP1, NIF3L1, MBTPS2, HGF, SMO, DLG1, MRPS30, SLC2A9, TCF12, ZFAND3, CYP2J2, ZNF695, LRIG2, CTNNA1, PYCARD, QTRT2,
HLA-DRB6, TMEM204, TRMT112, ECI1, SEC61B, PCCB

Decreased expression (230):
LZTS3, ENTPD6, PELP1, PYGB, KIF21B, RRAGD, TRIB1, DDRGK1, ALS2CL, TMPRSS2, FANCA, IQSEC1, YBX2, SPATA2L, ZNF337, SPTBN2, SBF1, ARHGAP4, PSMG1, HIVEP2, GRK6, PINLYP, MYT1L, DUSP9, NUDT4,
NPY, TOP6BL, RIMS3, DCAF4, TCEAL4, FURIN, PANK2, FAM3C, GSTM2, SCN3B, PLA2G2A, PAK6, CSNK2A1, SPSB1, MIR124-1HG, DMTN, MAN2B1, PTPRA, JAG1, IFNAR2, MYBL2, HACD2, ADAMTS5, OXCT1, NPR1,
LAMC2, CDS2, FNDC4, COL11A1, TP53TG5, HP, PHTF2, TBC1D10B, DAAM1, BIK, COMP, ATP8A1, DBNDD1, FOSL2, LRP3, OR10H1, FBRS, EBI3, MEF2A, ZC2HC1A, S100A5, CLIP2, CSK, PIN1P1, PFKFB3,
SASH3, ITPK1, DKKL1, ELF4, MPZL1, ACVR2A, SLC67A1, TREM1, EGR3, PCMT1, MAZ, RAB17, LILRB3, HKDC1, TMX4, TSNAX, KLK1, PLA2G15, AHI1, SGPL1, GSTM1, CCN5, DPYSL3, SC5D, BCL2L1,
RECQL5, MAST3, COLGALT1, HPCAL4, TASP1, DHPS, TNP1, RGS7, AREL1, DENND3, GNG7, PLXNB1, TANC2, ZNF358, MKKS, ARID5A, NOS1AP, NOP56, KLHL25, IL1RAP, AGAP2, ETFB, PHF7, SMG5, LOXL1,
DZANK1, SLC1A5, KCNK10, SYT5, CACNG4, WT1, TAGLN, VPREB1, KDM5C, SLC35C1, IRF4, VPS26A, BATF3, SLC25A44, AGFG1, LIN7A, MAP1LC3C, PYY2, POMT2, PIM1, COLQ, EPB41L2, CPNE3, ABCA5, PLEKHM1,
SLC37A1, GAA, PPP3CB, TGM1, SST, ENC1, KIF1C, NADK, CLCNKB, PHLDA2, EGR1, CEBPA, KCNQ1DN, KLHL2, SEPHS2, AP1G2, HECTD3, PLK3, HNF4A, ATP13A2, IPCEF1, CDH22, LGR4, KIF3C, MYBPC3,
ZNF443, SH3GL1, ANOS1, DYRK1B, BCAT2, DNM1L, RBM38, PLCH2, RETREG2, CDIPT, TAX1BP3, ACTL7B, SMG7, QKI, STARD7, GFPT2, APPBP2, ALDH7A1, PDGFA, USP32P2, DEDD, PDGFB, HOXB13, UBP1, PNPLA6,
PLAAT3, GIPC1, AREG, SLC8B1, CLIC3, ACTL6B, MNMIP1, MAP3K3, BICRA, WAS, MPRIP, SKI, INS, SORT1, NDRG1, USP46, ZC3H3, HDHD3, GOLT1B, OPLAH, CELF3, NF2, GDPD3, GPC1, C2CD2L,
NOL4, MAP1S, PHKG2, GPD1L, DPYSL2

Gene set: BRD-K71622214
